AQP2
Homo sapiens, Harmonizome dataset LINCS L1000 CMAP CRISPR Knockout Consensus Signatures

aquaporin 2 (collecting duct). This gene encodes a water channel protein located in the kidney collecting tubule. It belongs to the MIP/aquaporin family, some members of which are clustered together on chromosome 12q13. Mutations in this gene have been linked to autosomal dominant and recessive forms of nephrogenic diabetes insipidus. [provided by RefSeq, Oct 2008] (NCBI Entrez Gene Database, 359)

Link: https://ncbi.nlm.nih.gov/gene/359
Set type: gene perturbation
Association: gene-gene associations by differential expression of gene A following perturbation of gene B
Measurement: gene expression by L1000 assay

Increased expression (250):
FASN, PRDX2, DNAJA3, GOLGA8A, RAD23B, CCNF, LIG1, FOXM1, SFRP1, CDC20, PTCH1, UBE2S, OLFM1, ANXA6, CDC25B, TNC, SLC37A4, GNA11, NUCKS1, KANK2, SORD, LPCAT1, PRKDC, CROCCP2, MYBL1,
OLFM4, ZBTB18, SRRM2, LRIG1, PBX1, SLC2A4RG, HELLS, GTSE1, ICMT, RXRA, LMNB1, GANAB, NSMF, CADPS2, FADS1, LTBP2, RAPSN, PRMT1, PRC1, LMNB2, DCXR, TARDBP, P4HB, IGF1, FUS,
NELFB, ECHDC2, HMGB3, SCD, IMPA2, ZCCHC14, KIF18B, NCAPD3, FXYD6, SLC6A8, CST3, DGKZ, EMP3, GOLM1, NSD2, HDAC6, LBR, PSRC1, SLC35E2B, H1-0, APLP2, SIDT2, ACADVL, EIF3B, SLC25A1,
MYH11, SRRM1, TNS1, TOP2A, GATA2, ADO, RPA1, MBOAT7, SLC24A3, ZCCHC24, COL6A2, RALGDS, CCDC47, AP2M1, TRIM28, EEF1A2, SEMA4C, CDC7, SLIT2, XPO7, PLCB3, SUCLG2, SYNE2, CD320, TBC1D16,
DVL1, PIK3R1, PRRC2A, PLXNB1, DHCR24, KIF14, C1R, HMGB1, DNM1, ASF1B, TMEM109, CDCA4, MSX1, HNRNPA3, SRRT, ESPL1, NACC2, ZDHHC6, MTA1, PIK3C2B, GLG1, PRPF19, TAF15, FEN1, LUC7L3,
TCFL5, KIF20A, FGFR3, HOXC6, NR2F1, ABCB6, GABBR1, MLEC, RBM38, ZW10, AKR7A2, INTS1, SNRPA, ELAC2, ANP32E, TROAP, SNRNP70, H2AX, SNX1, KHSRP, GINS1, IDH2, GPSM2, FANCI, MPHOSPH9,
NR2F2, MTHFD1, TIMELESS, CNNM3, ACAD8, BIRC5, CXCL12, PTP4A2, PDIA3, MSL1, COPS7A, HNRNPA2B1, PCGF2, DDR2, CBX6, SCRIB, IGFBP5, KCND3, TBL1X, FBXO5, SHMT1, FARP1, NFIB, SLC25A37, PNPLA6,
IL17RB, PRRC2B, FUBP1, HMG20B, TUBGCP3, ZWINT, TMT1A, HNRNPA1, CCNL2, SRSF1, PAFAH1B1, HMGN5, PAFAH1B3, XRCC6, HOOK2, TXLNA, CTBP1, PKD1P1, GPD1L, ATP1A1, OGDH, COL6A1, PSMD3, G0S2, AKAP8,
PRR7, AKT1, EIF4B, YKT6, SACS, NUP85, PILRB, NPIPA1, NEK2, NUDCD3, NCAPG2, MCM3, HDAC4, IARS2, CSAD, SKP2, SUV39H1, ISOC2, GNAS, CENPF, USP22, DPY19L1, HERC2, AP2A2, SGSM2,
EDRF1, PACSIN2, KIF4A, NUSAP1, HNRNPM, KIF15, MACROD1, TBX3, ATP5F1D, ELOVL6, RAP1GAP, G6PD, NAA40, VARS1, CHRDL1, GAA, PIP4K2B, TMSB15A, EFHD2, CCDC92, TECR, SMARCA4, KIFC1, FLOT2, ALDOC

Decreased expression (249):
ATF3 HSPA1A IFI27 HSPB1 TM4SF1 CDKN1A SERPINB2 CHAC1 F2RL1 MX1 CXCL8 IFIT1 H2AC6 CSTA ISG20 IFI44 PERP KLK10 ISG15 RGCC CLEC2B LY96 IFI44L IFIT3 ADM
H2BC5 CXCL10 HSPA6 CCN2 EGR1 ANXA1 GPRC5A CD55 CRYAB PMAIP1 H1-2 ALOX5AP KLK11 RTP4 CEMIP NEDD9 GADD45A LCN2 TNFSF10 MAL TNFAIP3 IFI6 SCGB2A1 EVI2A TIPARP
MVP POLDIP2 KYNU SLPI REEP5 DDIT3 CLIC5 GOLT1B TPM4 THBS1 SAT1 CA12 S100A9 FABP5 HERC6 ARHGEF3 SERPINB1 RELB CCL20 NEU1 TRIM22 RTCA IFIH1 PEG10 ASS1
INHBA UBE2L6 RFTN1 KLF6 GLRX SH3GLB1 GATA6 ZMAT3 H2BC12 PPP1R15A IER5 TNFRSF12A PTP4A1 HDAC9 SLC7A11 OAS2 SAMD9 ATP6V0E1 THBS2 DNAJB9 TPD52L1 MAFF SP100 PLK2 KRT14
SIK1 IFRD1 ELL2 S100A8 MYO1B HMOX1 ID3 OAS1 FCGBP TFRC RAB11FIP1 MRPL18 LGALS4 S100P YPEL5 INPP4B MLLT11 CRIPT LAMP3 CHMP5 ETHE1 CDK7 PTHLH GMFG CD52
CD59 RIGI OASL BEX4 NT5E DKK1 RPS27L RSAD2 IL1RN TFPI2 ZNF277 HSPE1 MAP1LC3B MYOF CLTB CA2 GASK1B FTH1 DUSP10 SERPINA3 NRCAM TP53I3 HSPH1 CYP1A1 KLK5
YIPF5 KRT13 CD69 CXCL11 PLSCR1 COMMD3 IL1B CYB5R1 CREM VNN1 UBE2B S100A7 EMP1 TNNC1 IFI35 GJA1 BIK ZBED2 FN1 CYP4B1 CHIC2 RGS10 RAB32 CD3D ABCG1
STK17A PSMD10 SAR1B FHL2 TUBB2A H2BC9 KLF4 SWAP70 SSR3 STK38L CXADR ASNS TNFSF4 MMP10 CTSS ARMCX3 FOLR1 GTF2B HTRA1 CD86 GLIPR1 SNAI2 CMAHP RAB9A RCAN1
CHMP1B PRSS23 IL1R2 CCNB1IP1 RNF7 MYO1C BTG3 SPATS2L IRF7 IL32 CEACAM1 LXN DDX60 SLC25A46 TFDP2 FGGY MALL RGS4 SLC35A3 GALC FST DOK5 DEPP1 SGCE DUSP11
HSPA2 SKAP2 SLN CIAO2B GSTO1 PHLDA1 ACOT13 VAMP5 NFKBIA B3GNT2 IFT20 DNAJB1 NDUFB5 ARK2N MED6 SPRR3 RIT1 ITGA6 FXYD3 BIRC3 CLCA4 SERINC1 RALA SCEL
